Gene list: Ezh2-Deficient Pro-B Dn3 Lymphocyte GSE133993 1
Species: Mus musculus
Database: Enrichr library RNAseq Automatic GEO Signatures Mouse
Study: GSE133993
Set type: genes differentially expressed between conditions of a GEO RNA-seq study

Up-regulated or higher (250):
2810025M15Rik, 5031439G07Rik, Adcy9, Adgrl4, Ago4, Prg3, Akap12, Ankrd33b, Apobec3, Arhgap17, Arsb, Atp1b1, B3gnt7, B3gnt8, Bach2, BC094916, Bcl11a, Birc3, Blk, Blnk, Bok, Btrc, Ca2, Cacna1i, Cacna2d1,
Cd19, Cd37, Cd72, Cd79a, Cd79b, Cd93, Cdc25b, Cecr2, Cep85, Chst3, Clgn, Col5a3, Cplx2, Crhbp, Csf1, Cxcr5, Cyp4f18, Dennd5b, Dok3, Dpt, E2f2, Ebf1, Efhd1, Egfl6, Ehd2,
Enpep, Enpp6, Entrep2, Eps8, Eps8l2, Ero1b, F5, Fam53b, Fcrla, Filip1l, Fmn2, Foxo1, Fsip1, Fsip2l, Fxyd6, Gadd45g, Gas7, Gcnt1, Gfra2, Gh, Gm10309, Gm16042, Gm2962, Gm42543, Gpat3,
Gpd1l, Gpr12, Gvin3, H2-D1, H2-Eb1, H2-K1, H2-Ob, H2-Q6, Herpud1, Ifit3, Ighg2b, Ighm, Ighv1-18, Ighv1-19, Ighv1-2, Ighv1-22, Ighv1-26, Ighv1-39, Ighv1-47, Ighv1-50, Ighv1-53, Ighv1-59, Ighv1-62-2, Ighv1-62-3, Ighv1-63,
Ighv1-64, Ighv1-69, Ighv1-72, Ighv1-74, Ighv1-76, Ighv1-77, Ighv1-78, Ighv1-81, Ighv1-9, Ighv10-1, Ighv10-3, Ighv12-3, Ighv13-2, Ighv14-2, Ighv14-4, Ighv15-2, Ighv2-2, Ighv2-5, Ighv2-6, Ighv3-1, Ighv3-6, Ighv3-8, Ighv4-1, Ighv5-12, Ighv5-16,
Ighv5-2, Ighv5-4, Ighv5-6, Ighv6-3, Ighv6-6, Ighv7-1, Ighv7-3, Ighv8-12, Ighv9-3, Igkv1-88, Igkv12-41, Igkv2-109, Igkv3-2, Igkv8-24, Igkv9-124, Igll1, Il33, Inpp5d, Irag2, Irak3, Irf4, Irf5, Kcng1, Kcnk10, Kcnn2,
Kctd12, Kif19a, Lgr5, Lpcat2, Lrrn4, Lrrk1, Lsmem1, Ltk, Ly86, Lyl1, Lyn, Map3k1, Map4k5, Mef2c, Mmp13, Mmp14, Mmrn1, Mreg, Mtss1, Myadm, Mylk, Myo1c, Naip6, Napsa, Nedd9,
Niban2, Niban3, Olfml2b, Optn, P2rx3, Pax5, Pcdh9, Pcdhgb1, Pcp4l1, Pde2a, Peg10, Phka1, Pkig, Plcg2, Plpp2, Pou2af3, Ppfibp2, Ppp3ca, Rab19, Rab43, Rai14, Rasa3, Rasgef1b, Rasgrp3, Rbm24,
Rbpj-ps3, Rd3l, Rnase12, Zfp36, Rras, Rsph9, Rubcnl, Sbk1, Cd36, Sdc1, Sdc4, Sema3g, Serinc3, Serpina3f, Serpina3n, Spp1, Sh3bp5, Sh3tc1, Siglecg, Sirpa, Slc12a3, Slit1, Snx2, Spi1, Spib,
Spsb4, Steap4, Stx1a, Syk, Syvn1, Tcf3, Tent5a, Tfeb, Tmem26, Tmem98, Tmprss3, Tmsb10, Tnfrsf13c, Tnnt2, Tpm4, Ttll11, Ucp2, Vill, Vim, Vpreb3, Vsig2, Wdfy4, Zbtb10, Zfp354b, Zkscan16

Down-regulated or lower (250):
1500009L16Rik, Aak1, Abtb2, Ccr9, Acot5, Actn1, Adamts17, Adgrd1, Afdn, Ahcyl2, Ahr, Akr1c13, Amph, Angptl2, Anxa2, Aqp11, Arfgef3, Arhgap9, Atp11a, Atp1a1, Atp8b4, AW011738, Bcl11b, Bcl2, Bcl2l14,
Camk2a, Camkk1, Camkv, Capn5, Cbl, Cd247, Cd27, Cd28, Cd3d, Cd3e, Cd3g, Cd59a, Cd96, Cdh1, Cdh23, Cdk6, Celsr1, Cers6, Chdh, Col15a1, Cpa3, Ctla4, Dapk1, Dgke, Dgkg,
Dhcr7, Dnajc6, Dzip1, Edem1, Eef1akmt1, Ehd3, Eif4a1, Elfn2, Emb, Endou, Enpp5, Ephb2, Ern1, Esm1, Evpl, Fam163b, Fam169b, Fkbp5, Fndc1, Focad, Fyb1, Galnt6, Gata3, Gbp11, Gbp4,
Gbp6, Gbp8, Gm15501, Gm5111, Gprin3, Grhl2, Gria3, Gzma, Hdac4, Hdgfl3, Hid1, Hif3a, Hmgcs2, Hnrnpll, Hpcal1, Hspa1b, Idi1, Ifngr1, Igf1r, Ikzf2, Ikzf4, Il12rb2, Il17rb, Il2ra, Il34,
Il6st, Itgal, Itk, Itpr2, Kbtbd11, Khdc1a, Klf3, Kremen1, Krt87, Lat, Lck, Lcp2, Ldhb, Ldlr, Leprotl1, Lhfpl2, Limk1, Lypd6b, Mcub, Med12l, Mgat4a, Mllt3, Mpzl2, Ms4a6b, Mtf2,
Mvb12b, Myl10, Nck2, Nckap1, Ndrg1, Nebl, Notch1, Notch3, Npc1, Nrip1, Nrp1, Nwd1, Ogdhl, Or4e5, Or6b13, Pag1, Pcnx1, Pdgfrb, Pgpep1l, Pheta2, Pik3r5, Pitpnc1, Plekha7, Plxdc2, Pomgnt2,
Ppm1h, Ppt1, Prickle1, Prkar2b, Prrt1, Prss57, Ptcra, Ptk7, Ptprs, Tns1, Qsox2, Rab11fip4, Rapgef3, Rgcc, Rps3, Runx1, Saraf, Satb1, Scart1, Scart2, Scd2, Sell, Sema4a, Sestd1, Setd7,
Sh2d1a, Sh2d2a, Six5, Skap1, Slc16a10, Slc16a5, Slc22a3, Slc25a23, Slc39a6, Slc5a9, Slc7a4, Slc9a9, Smo, Snai3, Soat1, Sox13, Spats2, Spint2, St8sia1, Stat5a, Strip2, Stxbp5, Sytl3, Tacc2, Tbc1d2b,
Tcf7, Tdrd5, Tenm1, Tex2, Tgfbr1, Themis, Thy1, Timp2, Tmem131, Tmem151b, Tnik, Tox3, Trat1, Trav15-2-dv6-2, Trav17, Trav18, Trbc1, Trbc2, Trbv12-2, Trbv13-1, Trbv13-2, Trbv15, Trbv16, Trbv17, Trbv2,
Trbv20, Trbv26, Trbv3, Trbv4, Trbv5, Trdc, Trdv5, Trgc1, Trgc2, Trgc3, Trgc4, Trgv1, Trgv2, Trgv4, Trgv7, Tsc22d1, Tshz2, Tspan9, Ttc3, Uck2, Vps26b, Vwce, Zdhhc8, Zfp704, Znrf3
